Set: ribostamycin-7123
Species: Homo sapiens
Database: Harmonizome dataset CMAP Signatures of Differentially Expressed Genes for Small Molecules
Set type: small molecule perturbation
Association: gene-small molecule associations by differential expression of gene following small molecule perturbation
Measurement: gene expression by microarray

Increased expression (100):
- AAK1 (AP2 associated kinase 1)
- ABCA7 (ATP binding cassette subfamily A member 7)
- ACADSB (acyl-CoA dehydrogenase short/branched chain)
- ANTKMT (adenine nucleotide translocase lysine methyltransferase)
- ARG2 (arginase 2)
- ARHGEF5 (Rho guanine nucleotide exchange factor 5)
- ARHGEF9 (Cdc42 guanine nucleotide exchange factor 9)
- ASF1A (anti-silencing function 1A histone chaperone)
- BAZ1B (bromodomain adjacent to zinc finger domain 1B)
- BCAS4 (breast carcinoma amplified sequence 4)
- BRD9 (bromodomain containing 9)
- BRF1 (BRF1 general transcription factor IIIB subunit)
- CDKN1C (cyclin dependent kinase inhibitor 1C)
- CEMIP (cell migration inducing hyaluronidase 1)
- CEP295 (centrosomal protein 295)
- CLEC2B (C-type lectin domain family 2 member B)
- CNTNAP2 (contactin associated protein 2)
- CORO2A (coronin 2A)
- COX6B1 (cytochrome c oxidase subunit 6B1)
- CPAP (centrosome assembly and centriole elongation protein)
- DENND2A (DENN domain containing 2A)
- DHRS9 (dehydrogenase/reductase 9)
- DMAC2 (distal membrane arm assembly component 2)
- DNAJB2 (DnaJ heat shock protein family (Hsp40) member B2)
- DOHH (deoxyhypusine hydroxylase)
- DOLPP1 (dolichyldiphosphatase 1)
- DUSP8 (dual specificity phosphatase 8)
- EIF5A2 (eukaryotic translation initiation factor 5A2)
- ESRRA (estrogen related receptor alpha)
- ETV1 (ETS variant transcription factor 1)
- GAD1 (glutamate decarboxylase 1)
- GALT (galactose-1-phosphate uridylyltransferase)
- GGA2 (golgi associated, gamma adaptin ear containing, ARF binding protein 2)
- GRK5 (G protein-coupled receptor kinase 5)
- GTSE1 (G2 and S-phase expressed 1)
- H2AX (H2A.X variant histone)
- H2BC17 (H2B clustered histone 17)
- HAPLN1 (hyaluronan and proteoglycan link protein 1)
- HEATR6 (HEAT repeat containing 6)
- HLX (H2.0 like homeobox)
- HSDL2 (hydroxysteroid dehydrogenase like 2)
- IER3IP1 (immediate early response 3 interacting protein 1)
- IGSF3 (immunoglobulin superfamily member 3)
- IQCK (IQ motif containing K)
- KRT34 (keratin 34)
- LRP2 (LDL receptor related protein 2)
- LRRFIP1 (LRR binding FLII interacting protein 1)
- MPP3 (MAGUK p55 scaffold protein 3)
- MUC7 (mucin 7, secreted)
- MXRA8 (matrix remodeling associated 8)
- MYB (MYB proto-oncogene, transcription factor)
- NCAPH2 (non-SMC condensin II complex subunit H2)
- NEDD9 (neural precursor cell expressed, developmentally down-regulated 9)
- NFKBIE (NFKB inhibitor epsilon)
- NPR2 (natriuretic peptide receptor 2)
- NRF1 (nuclear respiratory factor 1)
- NSD1 (nuclear receptor binding SET domain protein 1)
- OSBPL3 (oxysterol binding protein like 3)
- OTULINL (OTU deubiquitinase with linear linkage specificity like)
- PCDH7 (protocadherin 7)
- PDK3 (pyruvate dehydrogenase kinase 3)
- PEG3 (paternally expressed 3)
- PGK1 (phosphoglycerate kinase 1)
- PHLDB1 (pleckstrin homology like domain family B member 1)
- PIN1 (peptidylprolyl cis/trans isomerase, NIMA-interacting 1)
- PLAAT2 (phospholipase A and acyltransferase 2)
- PLEKHO1 (pleckstrin homology domain containing O1)
- PLIN2 (perilipin 2)
- PPIL2 (peptidylprolyl isomerase like 2)
- PTPN18 (protein tyrosine phosphatase non-receptor type 18)
- RABEP2 (rabaptin, RAB GTPase binding effector protein 2)
- RAPGEF5 (Rap guanine nucleotide exchange factor 5)
- RNF41 (ring finger protein 41)
- RTEL1 (regulator of telomere elongation helicase 1)
- SESN1 (sestrin 1)
- SLC12A4 (solute carrier family 12 member 4)
- SLC19A1 (solute carrier family 19 member 1)
- SLC25A23 (solute carrier family 25 member 23)
- SPOUT1 (SPOUT domain containing methyltransferase 1)
- SPRYD7 (SPRY domain containing 7)
- STAC (SH3 and cysteine rich domain)
- STAG3 (STAG3 cohesin complex component)
- STAM2 (signal transducing adaptor molecule 2)
- TH (tyrosine hydroxylase)
- TK2 (thymidine kinase 2)
- TM6SF1 (transmembrane 6 superfamily member 1)
- TMEM131L (transmembrane 131 like)
- TNK1 (tyrosine kinase non receptor 1)
- TRIM21 (tripartite motif containing 21)
- TRMO (tRNA methyltransferase O)
- TTC12 (tetratricopeptide repeat domain 12)
- UROD (uroporphyrinogen decarboxylase)
- VAMP2 (vesicle associated membrane protein 2)
- VWA8 (von Willebrand factor A domain containing 8)
- WSCD1 (WSC domain sialate O sulfotransferase 1)
- ZC3H12A (zinc finger CCCH-type containing 12A)
- ZFPM2 (zinc finger protein, FOG family member 2)
- ZNF174 (zinc finger protein 174)
- ZNF767P (zinc finger family member 767, pseudogene)
- ZNF839 (zinc finger protein 839)

Decreased expression (99):
- AMPD2 (adenosine monophosphate deaminase 2)
- ANKFY1 (ankyrin repeat and FYVE domain containing 1)
- ANKS1A (ankyrin repeat and sterile alpha motif domain containing 1A)
- ARMC6 (armadillo repeat containing 6)
- BAHD1 (bromo adjacent homology domain containing 1)
- BAX (BCL2 associated X, apoptosis regulator)
- BGLAP (bone gamma-carboxyglutamate protein)
- BRIX1 (biogenesis of ribosomes BRX1)
- CCDC47 (coiled-coil domain containing 47)
- CCDC69 (coiled-coil domain containing 69)
- CDKN1A (cyclin dependent kinase inhibitor 1A)
- CHPF (chondroitin polymerizing factor)
- COL18A1 (collagen type XVIII alpha 1 chain)
- CSK (C-terminal Src kinase)
- DAPP1 (dual adaptor of phosphotyrosine and 3-phosphoinositides 1)
- DCLRE1A (DNA cross-link repair 1A)
- DDIT3 (DNA damage inducible transcript 3)
- FARP1 (FERM, ARH/RhoGEF and pleckstrin domain protein 1)
- FCHSD2 (FCH and double SH3 domains 2)
- FHIP2B (FHF complex subunit HOOK interacting protein 2B)
- GNAZ (G protein subunit alpha z)
- GPALPP1 (GPALPP motifs containing 1)
- HIRA (histone cell cycle regulator)
- HIVEP1 (HIVEP zinc finger 1)
- HOMER1 (homer scaffold protein 1)
- INCENP (inner centromere protein)
- JCAD (junctional cadherin 5 associated)
- JUP (junction plakoglobin)
- KATNIP (katanin interacting protein)
- KBTBD4 (kelch repeat and BTB domain containing 4)
- KIAA0513 (KIAA0513)
- KIAA0894
- KIFC1 (kinesin family member C1)
- KLC2 (kinesin light chain 2)
- LPAR6 (lysophosphatidic acid receptor 6)
- LTBP2 (latent transforming growth factor beta binding protein 2)
- LYPLA2P1 (LYPLA2 pseudogene 1)
- MAP6D1 (MAP6 domain containing 1)
- MAPK3 (mitogen-activated protein kinase 3)
- MARF1 (meiosis regulator and mRNA stability factor 1)
- METTL25B (methyltransferase like 25B)
- MEX3C (mex-3 RNA binding family member C)
- MFSD12 (major facilitator superfamily domain containing 12)
- MGC12488
- MISP (mitotic spindle positioning)
- MXD3 (MAX dimerization protein 3)
- NALF1 (NALCN channel auxiliary factor 1)
- NCSTN (nicastrin)
- NRSN2 (neurensin 2)
- NXPE3 (neurexophilin and PC-esterase domain family member 3)
- OPA3 (outer mitochondrial membrane lipid metabolism regulator OPA3)
- PID1 (phosphotyrosine interaction domain containing 1)
- PNRC1 (proline rich nuclear receptor coactivator 1)
- PPDPF (pancreatic progenitor cell differentiation and proliferation factor)
- PTGFR (prostaglandin F receptor)
- PYCR3 (pyrroline-5-carboxylate reductase 3)
- RAB3A (RAB3A, member RAS oncogene family)
- RABGGTA (Rab geranylgeranyltransferase subunit alpha)
- RASSF8 (Ras association domain family member 8)
- REPIN1 (replication initiator 1)
- RFNG (RFNG O-fucosylpeptide 3-beta-N-acetylglucosaminyltransferase)
- RGS20 (regulator of G protein signaling 20)
- RIPPLY3 (ripply transcriptional repressor 3)
- RNF123 (ring finger protein 123)
- RPS6KA4 (ribosomal protein S6 kinase A4)
- RSF1 (remodeling and spacing factor 1)
- SCML2 (Scm polycomb group protein like 2)
- SCYL2 (SCY1 like pseudokinase 2)
- SDC3 (syndecan 3)
- SIX1 (SIX homeobox 1)
- SLC39A1 (solute carrier family 39 member 1)
- SMG1 (SMG1 nonsense mediated mRNA decay associated PI3K related kinase)
- SNX16 (sorting nexin 16)
- SPATA7 (spermatogenesis associated 7)
- STK16 (serine/threonine kinase 16)
- STX1A (syntaxin 1A)
- TESK1 (testis associated actin remodelling kinase 1)
- THOC6 (THO complex subunit 6)
- TIMM50 (translocase of inner mitochondrial membrane 50)
- TNKS2 (tankyrase 2)
- TRAF6 (TNF receptor associated factor 6)
- TRMT13 (tRNA methyltransferase 13)
- TRMU (tRNA mitochondrial 2-thiouridylase)
- TROAP (trophinin associated protein)
- TRPM2 (transient receptor potential cation channel subfamily M member 2)
- TUBA3C (tubulin alpha 3c)
- TULP4 (TUB like protein 4)
- UBXN2B (UBX domain protein 2B)
- ULK1 (unc-51 like autophagy activating kinase 1)
- UNKL (unk like zinc finger)
- VPS35L (VPS35 endosomal protein sorting factor like)
- WWC2 (WW and C2 domain containing 2)
- ZBTB10 (zinc finger and BTB domain containing 10)
- ZDHHC14 (zDHHC palmitoyltransferase 14)
- ZFP36 (ZFP36 zinc finger CCCH-type)
- ZNF107 (zinc finger protein 107)
- ZNF12 (zinc finger protein 12)
- ZNF180 (zinc finger protein 180)
- ZNF813 (zinc finger protein 813)
